Cell-essential genes in T98G
Homo sapiens, BioGRID ORCS

Genes with a Scaled Bayesian Factor (BF) greater than 0 were identified as fitness genes (hits) for this cell line in this CRISPR screen. The modified BAGEL analysis computed gene-level BFs by the sgRNAs by averaging them instead of summing them. A 5% FDR threshold was used.

Cells: T98G (Glioblastoma Cell Line)
Setup: Timecourse, 14 Days
Phenotype: cell proliferation
Library: Human CRISPR Library v.1.1 (CRISPRn, knockout, Cas9)
Format: Pool, negative selection
Genes scored: 17995
Analysis: BAGEL
Hit criterion: Score.1 (Bayes Factor) > 0.0
Study: Behan FM (2019), PMID 30971826

Hits (1417):
RPS3, RPS28, RPS23, RPS18, RPS15A, RPS15, RPS12, RPL8, RPL6, RPL5, RPL37A, RPL34, RPL32, RPL31, RPL30, RPL3, RPL26, RPL23, RPL21, RPL18A, RPL17, RPL15, RPL13, RPL12, RPL11,
RPA3, RPA1, RGPD6, RAN, PUF60, PSMA6, PSMA3, PSMA2, PSMA1, PRPF19, POLR3B, POLR2B, POLR2A, PLK1, PLGLB2, PKMYT1, PHF5A, PHB2, PHB1, PFDN6, PAK1IP1, PAFAH1B1, NPIPA5, NOP58, SNU13,
NEDD8, NDUFC2-KCTD14, MAD2L1, LSM3, KIF11, IMP3, IARS1, HSPE1, HSPA9, HMGCS1, H3C13, H3C14, H2BC15, H2BC7, GTPBP4, FAM86B1, EIF4A3, EEF1A1, DKC1, DHDDS, DARS1, CSE1L, CHMP4B, CDK1, CDC27,
BIRC5, BCL2L2-PABPN1, AURKB, ATP2A2, ABCE1, YRDC, XAB2, WEE1, WDR77, UBL5, UBE2I, UBA52, TUBB, TUBA1B, TRAPPC3, TICRR, THOC2, SRP54, SNRPG, SNRPE, SNRPD3, SNRPD1, SNRPA1, SMU1, SF3B3,
SF3A3, SBDS, SARS1, RTF2, RRM1, RPS7, EFTUD2, CKAP5, PRELID1, RPS21, SF3B5, UBA5, COPB1, NARS1, CCT8, SNRPF, TOP2A, RPS19, MAK16, DDX56, ERH, RPL27A, CINP, ORC6, SRP19,
POLR2G, SRSF3, CDC7, DAD1, DTYMK, WDR43, SF1, VCP, RHEB, PRELID3B, TSLIG1, POLD1, EIF3B, RPS11, NSF, BANF1, UBTF, GINS2, RPS16, EIF5A, CPSF3, COPB2, RPL36, PPWD1, KIF23,
RPL10A, SRSF2, CIAO3, GPN2, ARIH1, RPS20, PSMA7, CDC16, HSPD1, RANGAP1, RPL24, EIF3F, NOP16, EIF3A, ALDOA, LONP1, RBMX, ANAPC1, AQR, RPLP2, PMPCB, RUVBL2, SEH1L, RPL13A, FAU,
SEC61A1, TCP1, SMC4, RCC1, CDK9, RRN3, COPS5, XRCC6, DBR1, QARS1, HAUS1, SPOUT1, H2BC3, GSPT1, KANSL2, PRPF38A, PCNA, MFAP1, SPC24, POLR2H, HNRNPK, PREB, PSMB2, ARF4, MED11,
ISCU, AARS1, RPL19, WDR33, POLR1F, SF3B6, LSM7, RPL23A, ESPL1, EIF2B2, NCBP2, GINS1, HAUS3, CCT4, TINF2, NIP7, CRKL, MED6, NEDD1, RACK1, MOB4, TRMT112, RPLP1, MCM2, LSM5,
DUT, YARS1, GNL3, DTL, PSMB3, NUBP1, NAT10, CCT3, RPL7, TUBGCP4, RPP38, SPC25, NUTF2, DDX49, CCNK, RPS4X, NIFK, RBM39, NCBP1, PRC1, KRTAP5-7, TSR2, CPSF2, TMED10, EIF4E,
TUBG1, RACGAP1, SACM1L, MARS1, POLR2C, LYRM4, POLR2F, ALG2, POLR3A, RPS8, CDC42, SCD, PSMC4, BYSL, NRDE2, LSM2, UFC1, SART3, TONSL, PSMB4, CTDP1, ARL2, SS18L2, RPP25L, LUC7L3,
RINT1, MCM6, RBX1, MCM7, RPL22, PDPK1, SOD1, PRAMEF6, DDX54, CWC22, TTC27, DDOST, TRIM37, CLP1, PSMA5, BUD23, SAP30BP, KPNB1, ALG1, SSU72, EIF3I, PRPF8, TXNL4A, FARSB, ITGAV,
DNAJC9, VPS28, TBCB, RPA2, CHEK1, RIOK1, ACTL6A, CHMP2A, RPS24, SRSF1, NAA50, SF3B2, RAD17, ANAPC10, MED20, PSMC6, GET3, DYNC1I2, EEF2, PSMG4, RNMT, CCT6A, YJU2, CIAO2B, CRNKL1,
LSM4, KAT8, GTF2E1, USP39, TOP3A, HNRNPL, NUP160, SCAP, NAPG, NHLRC2, GGPS1, CDC45, SEC13, POLR2E, NUP85, CENPN, SNW1, HAUS7, PRPF31, POLR1B, TOMM22, INTS11, RSL1D1, KARS1, SRSF7,
DYNLRB1, POLR2K, U2AF2, ACTR10, EFL1, MCM5, DDX47, LTO1, RPS27A, TOPBP1, PRIM1, COPE, EXOSC2, SUPT16H, GINS4, ISY1, RPL14, DHX9, TUT1, DDX20, VARS1, ANKLE2, WDR75, NAA38, MVK,
NUP93, ABCF1, RIOK2, ABCB7, LCE1A, HEATR1, DDX18, RPL7A, URI1, DHX8, DHX37, NAPA, RPL18, SNRNP200, FCF1, NUF2, DNM1L, RUVBL1, PFDN2, SKA1, EIF2B4, RPS9, RABGGTB, CDC123, CCT2,
BUD31, WARS1, NPLOC4, NVL, UPF2, SEC61G, TIMM23, SNRPD2, SUPT6H, TYMS, SNRNP25, BUB3, CENPM, RPL38, LSG1, EIF6, RPS25, RBM25, UTP4, FBXW11, HAUS5, RPLP0, SDAD1, SNRNP27, VPS25,
PPP4C, CDC5L, EPRS1, RPAP1, ANAPC2, RRM2, FARSA, U2AF1, SF3B4, VMP1, MED4, KRTAP5-10, GTF2B, RFC5, PWP2, RAD51, ZNG1C, CARS1, KIN, RARS1, DDX10, MED31, IGBP1, PTK2, NRF1,
SUPT5H, NOL8, MAT2A, PWP1, MDN1, EXOSC7, CLNS1A, RPS5, POP7, PSMD14, SDE2, SPDL1, MED28, RFC4, RPF2, CSNK1A1, BNIP1, UXT, INTS6, ECD, MTBP, TUBA1C, DHX15, RBBP4, NOP56,
GMPPB, CDC23, HINFP, MED14, CRCP, NUDT21, PMF1, H2AC16, COPA, OGT, TP53RK, INTS9, LARS1, SCFD1, RPL4, FBXO5, XPO1, RPL27, COPS2, ACTR2, RCL1, POLE2, POLR2L, RPP21, H2BC9,
WDHD1, PSMC2, TARS1, EIF3C, RPSA, AK6, ELOB, NHP2, UBA1, BRF1, HAUS2, BCCIP, RRS1, TPT1, ELAC2, SF3A2, DONSON, RPS13, PSMC3, NOL6, PPIL2, GTF2A2, EIF2S1, GPS1, TANGO6,
SF3A1, PSMD3, NCAPG, AAMP, POLR2I, IPO11, PRPF4, H2AC14, WDR18, BMS1, CCT7, SYMPK, EIF3D, CDK7, GTF2H2C, TRAPPC8, SAE1, UTP20, CDT1, TRAPPC1, ATR, RBM22, MYC, PPP1R7, DPH3,
COPS8, DDX21, STX18, SIN3A, MZT1, POLR1C, PSMB7, H2BC4, WDR1, CHAF1B, ERCC3, DIMT1, RPL36A, PPP2R1A, GTF3C5, NELFCD, TRAPPC2, EXOSC6, DDB1, PPP1R11, HAUS6, TRNT1, KNL1, MTREX, DCTN6,
WDR82, UPF1, DHFR2, CTNNBL1, LCE2A, NSA2, SAP18, RABGGTA, PCBP2, ZNHIT2, EIF2B3, CENPK, POLR3K, SNAPC4, KIF18A, NOL9, COPZ1, NUP155, PNPT1, DHX16, NOP9, LAS1L, MED17, TBCD, COPG1,
CDC20, PSMD6, CCNH, HNRNPC, RRP1, GARS1, NOL10, DDX51, GUK1, PDCD11, DNM2, TRAPPC11, DDX3X, RPL35A, CDC73, URB2, ATP6V0C, GPN1, EIF1, PISD, RPS14, PSMA4, PPP1R12A, RPL35, SSRP1,
SF3B1, TOMM40, NOC2L, GNL2, TUBGCP3, TRIAP1, RGS13, PYROXD1, CHERP, DHFR, BRIX1, EIF3CL, FDX2, MED30, DCTN5, HAUS8, PPP1CB, KRTAP4-11, PSMD2, KRTAP5-11, RNF20, TOP1, SLC9B1, RPS6, ACTR3,
INCENP, GTF3C1, RSL24D1, ILF3, RBBP5, VIRMA, CENPE, NOC4L, TXN, CDIN1, SMC2, NELFB, EIF2S3, NFE2L2, ATP6V1B2, EXOSC4, PSMG3, NUCLEOLIN, SNAPC1, TAF6, POP4, CENPC, ATP5F1A, TTK, POLR3H,
EIF5, UBB, RNPS1, THG1L, NMD3, YBX1, SPCS3, USP7, NAA10, RRP9, MAX, DDX52, SMC1A, PRPF38B, COX19, NDE1, ZPR1, ELOC, PSMD1, RAD21, ABT1, RPL37, EIF4A1, GTF2E2, EIF1AD,
ATP6V1E1, UFM1, BRF2, POLD2, BAZ1B, KRTAP5-6, RFT1, ORC4, MPHOSPH10, BOP1, INTS4, NUP133, PGGT1B, KIF4A, TIMM9, ZNF431, TTC1, ALYREF, DCTN3, ARID4B, WDR70, NOL12, CCT5, RPP14, UTP25,
NELFA, IPO13, PNO1, RHOQ, PCID2, RFC1, DHPS, RNF113A, PPA1, LIN52, YY1, MRPS5, SNRPB, H2BC11, MASTL, RAE1, ELP2, MTOR, PSG11, ATP6V1A, HCFC1, GABPB1, CIAO1, POP1, UTP15,
SMC6, WDR12, NSL1, WDR3, PES1, ARCN1, ALG14, UBA2, ALG11, RBM17, CDC37, HARS1, ATP5F1D, RBM7, CFAP298, SAR1A, H2AC15, PSMB1, CNOT3, SRSF11, WDR46, SKP1, NFS1, TAF1C, POLE,
POLR2D, U2SURP, SMC3, NUP62, UTP11, PRMT5, MRPL10, PSMB6, SENP6, SYVN1, HDAC3, RTCB, KCMF1, CTCF, NKAP, BUB1B, OSGEP, AHCTF1, XRCC5, TFIP11, POLA2, MMS19, LAGE3, KLF16, CDAN1,
CENPW, CACTIN, SKIC8, MCRS1, GOLGA6A, DNAJC17, EEF1B2, EIF2B5, THAP5, HAUS4, MRPS14, DNAJA3, IQCB1, INTS2, PDCD7, TIPIN, FERMT2, URM1, MYH9, PPAN, COPS6, PA2G4, CHAF1A, SNRNP70, ARL1,
PIK3CB, ISCA2, SLC4A7, PAM16, SSX2, SURF6, NAE1, NOPCHAP1, FIP1L1, CDIPT, PHAX, CEBPZ, THOC3, SNAPC2, TAF1B, MCM4, RFC3, DCTN2, CSTF3, ISG20L2, GAK, POP5, RPS2, GRPEL1, GNL3L,
KRR1, SETD1A, NUP35, PCBP1, SRBD1, MCM3, PSMC1, USP17L5, XRN2, ARPC3, FOXF1, NUBP2, PGAM4, MFN2, CTR9, YAE1, CDK11A, ANAPC4, DBF4, SFPQ, RAD1, CCNB1, TARDBP, NDUFAB1, TIMM10,
PSMD7, TRAPPC5, BNIP3, GPKOW, TMA16, UBE2M, LLPH, POLR3C, RBM14, GPN3, PRAMEF5, TRIM49D1, SMC5, RRP7A, USP37, ILF2, ALG1L1P, SMARCB1, WDR5, POM121C, UFD1, ATP5MJ, DDX50, CLSPN, TSR1,
RPP30, PGD, GRWD1, GET1, METTL16, ARHGAP11B, MRPL36, POLR3F, NOLC1, PABPN1, DPF2, TIMM44, KRTAP5-1, EXOSC3, ATRIP, CDCA8, PSMD11, ETF1, ALG10B, ELP1, PLK4, NUP214, ELP3, CHCHD4, PMF1-BGLAP,
SAMM50, PSMB5, SKA2, NCKAP1, CDC6, TIMELESS, H2AC12, SNRNP35, HNRNPH1, RMP64, IARS2, KRT86, DSCC1, ANAPC5, UBE2L3, RFC2, MRPS21, NUP98, TM9SF3, TIPARP, PNN, USP5, EIF3M, OPA1, HSPA5,
ACTB, ZBTB11, TEX10, TRAPPC13, ATP6V1G1, PLEKHA3, TAF1A, C3orf38, SMNDC1, UROD, NDC80, NUDT4, UFL1, PMPCA, POLD3, NOP14, ATP6V1D, CSTA, TCEAL9, DDX27, GYPE, PELO, SLC25A3, GOSR2, ECT2,
NLE1, EIF2S2, NAA15, PPP1R2, NGDN, SLC35B1, ZBTB35, ODR4, HSCB, MMS22L, STRAP, FNTA, RAD9A, MAP2K4, NUS1, KRTAP4-2, USPL1, THOC1, CPSF6, MT1E, COX20, PSMD12, TRMT5, SSB, NOP10,
POLR1H, SPCS2, UGT1A5, RAB18, POMP, NCAPH, UQCRQ, DDX6, ZNG1A, AFG2B, GTF2F2, MLST8, NDC1, HSPE1-MOB4, AURKA, TAF8, DOHH, MRPL42, HSBP1, ERVV-1, COXFA4, PDRG1, ASNS, GABPA, WBP11,
SGO1, BCAS2, UBE2N, NOL7, RAP1A, INO80, CDC40, MEPCE, PRPF40A, AFG2A, TAF12, IMP4, SUDS3, TRPM7, ZNF285, HSPA8, MRPL23, NUP153, DYNC1H1, TERF1, GTF3C2, NACA, TCOF1, MCM3AP, LSM6,
BCLAF1, SLU7, ELP4, GPHRB, FNTB, C19orf53, LETM1, UTP23, DAP3, EAPP, COX7B, ARPC4, KRTAP4-8, GGTLC1, LTV1, KANSL1, FERRY3, RPAP3, ANAPC11, MIS18BP1, RPL7L1, BORA, COPS4, TXNL4B, FEN1,
PELP1, NUP54, TSG101, THOC5, SNAPC5, ORC1, CHD9, INTS8, NSMCE3, FKBP1A, ACTR1A, GGTLC2, RALBP1, IFNA5, NFYC, CLTC, NHLRC3, ATP6V0D1, RNF4, POLR1A, CAPRIN1, RNF24, IDH3A, CEP192, NDUFC2,
MTERF3, H3-4, TBC1D3F, NOMO1, GOLT1B, SHLD2, TACC3, SON, SUCLA2, SRCAP, ZWINT, TNPO3, MED21, RBM8A, PFDN4, GLRX5, PSG2, EWSR1, USP46, BARD1, NUP205, NCAPD2, GAR1, WTAP, TUBG2,
RBMX2, UBE2V1, OGDH, WNT6, SNAPC3, ALG13, CCDC59, IFNA4, KIF14, MSANTD4, DCPH1, POTEI, ST3GAL6, ZNF730, SUGT1, POLR1E, ENY2, WDR36, DNTTIP2, MBTPS1, ZNF443, RNGTT, CPXCR1, KRTAP5-8, ABHD13,
MTIF2, CEP55, RAB1A, TIMM29, RGPD1, SLIRP, IMMT, TIMM13, 729574, UPF3B, EIF5B, 9142, ZBTB41, HYPK, CNOT1, VCL, RSAD1, CDK2, NUTM2F, TRRAP, CKS2, FGFR1, NCAPG2, AIRIM, SLC39A7,
RANBP2, MRPL41, MPPE1, LUC7L2, CMTR1, LCE1F, SYF2, DNLZ, LIMS1, SRRT, MRPL34, RAD9B, LARP1B, MED22, CNTNAP3B, DDX41, TUBGCP2, RBBP6, ERVV-2, MOCS3, VNN2, INPP5K, EIF1AX, TAF2, WDR25,
SRP9, CYP3A43, HJURP, H3C8, PTPN11, FSAF1, POT1, SRSF10, LCE2D, EXOSC5, PLA2G7, PFDN5, PITRM1, CDADC1, COMMD3, SKP2, FAM133B, COPS3, LILRA6, ACIN1, TRIM49, CMC1, RTEL1, EIF3J, GINS3,
ITGB5, DEFB103A, UQCRFS1, TBCA, GTSE1, DCTN4, CAPZA2, BET1, NAA20, ATL2, RPN1, DAP, MRPL18, OIP5, SMARCA5, H2BC13, NBAS, UTP6, MIS18A, XPO5, DICER1, HEPN1, AGTR2, H2AC18, UTP14A,
ATP5PO, FAAP20, TTF1, RSPH9, PAPOLA, TTI2, DEFB129, GTF3C3, GET4, DENR, TSEN54, DRG1, PRKRIP1, H2AC6, GOT2, ZCCHC9, SPINK14, NUP43, LRRC28, SBNO1, FAM91A1, DMAP1, TBL3, KRTAP5-3, KRTAP9-2,
GBF1, MRPL48, DAZL, GABARAP, BANP, WNK1, PCYT1A, PRPF6, LPGAT1, MED27, ATXN10, CRIPTO, POLR1D, SCG5, BAP1, TAF10, ACTR6, MRPL11, MARS2, TELO2, MAD2L2, MRPL39, DROSHA, AZGP1, HUS1,
NDOR1, PPP2CA, CSTF1, CHMP7, EXOC5, SPRTN, FBXO9, TPR, PGBD3, DDX46, SSX4, MAGEA2, RPP40, HMGCR, CRLS1, SNRNP40, NCOA6, NOB1, ZNF705G, NDUFB3, H2AC17, TUBGCP5, UBE2D3, NDUFB9, H2BC5,
MRPL45, EIF3G, THOC7, PKM, UBE2C, PTPA, THOC6, ZNF613, MKRN1, CEP104, KRTCAP2, MOB3B, GFPT1, VGLL3, MAST2, PTMA, USP10, NARS2, API5, MED7, TSLIG3B, RPS19BP1, PRPF18, FAM133A, RAMAC,
SNUPN, CASP3, MED18, GMNN, UQCRH, TAF1D, CCDC152, UQCRC2, SPDYE1, BTAF1, H2AJ, YWHAE, CENPA, SRF, NOM1, YKT6, GFER, RRP15, ZWILCH, MIPOL1, GTF2A1, CCL7, SLFN12L, NOC3L, TMEM242,
PINX1, RPL36AL, RPTOR, SEL1L, INTS3, PRMT1, DNAAF10, RAB7A, STX8, SRFBP1, ERCC2, TEX19, ME1, UGT3A2, SMS, NSMCE2, PGK1, ORC5, MPHOSPH8, ING3, ARHGEF33, MAPRE1, BRD1, RPAP2, DDX39B,
VPS50, FMC1-LUC7L2, RSRC2, SRP72, DEXI, RAD51C, PCMTD2, MIS12, MED8, PSMD4, SNTA1, TFB2M, ZNF501, CUL3, CHMP6, YTHDC1, ZFP36L1
